Gene list: Daidzin_NCI-H1792
Species: Homo sapiens
Database: Harmonizome dataset Tahoe Therapeutics Tahoe 100M Perturbation Atlas
Description: Daidzin perturbation in NCI-H1792 cell line (Tahoe Therapeutics)
Set type: drug perturbation
Association: gene-drug perturbation associations by differential expression of gene following drug perturbation
Measurement: gene expression by RNA-seq

Increased expression (100):
- AKAP12 (A-kinase anchoring protein 12)
- SMAD3 (SMAD family member 3)
- VEGFA (vascular endothelial growth factor A)
- ITGA2 (integrin subunit alpha 2)
- KDM2A (lysine demethylase 2A)
- GOLGA4 (golgin A4)
- ELL2 (elongation factor for RNA polymerase II 2)
- FNDC3B (fibronectin type III domain containing 3B)
- GPRC5A (G protein-coupled receptor class C group 5 member A)
- NDRG1 (N-myc downstream regulated 1)
- NPC1 (NPC intracellular cholesterol transporter 1)
- EEF1A1 (eukaryotic translation elongation factor 1 alpha 1)
- SLC6A6 (solute carrier family 6 member 6)
- OPTN (optineurin)
- NAMPT (nicotinamide phosphoribosyltransferase)
- FAM13A (family with sequence similarity 13 member A)
- NAV2 (neuron navigator 2)
- RUNX1 (RUNX family transcription factor 1)
- ARRDC3 (arrestin domain containing 3)
- FLNB (filamin B)
- OSMR (oncostatin M receptor)
- EEF2 (eukaryotic translation elongation factor 2)
- PITPNC1 (phosphatidylinositol transfer protein cytoplasmic 1)
- BACE2 (beta-secretase 2)
- LRRFIP1 (LRR binding FLII interacting protein 1)
- PPFIBP1 (PPFIB scaffold protein 1)
- SOD2 (superoxide dismutase 2)
- HIF1A (hypoxia inducible factor 1 subunit alpha)
- DPYSL3 (dihydropyrimidinase like 3)
- OS9 (OS9 endoplasmic reticulum lectin)
- DOCK5 (dedicator of cytokinesis 5)
- MAP2K1 (mitogen-activated protein kinase kinase 1)
- SIK3 (SIK family kinase 3)
- NR3C1 (nuclear receptor subfamily 3 group C member 1)
- GALNT2 (polypeptide N-acetylgalactosaminyltransferase 2)
- UACA (uveal autoantigen with coiled-coil domains and ankyrin repeats)
- PTPRR (protein tyrosine phosphatase receptor type R)
- BHLHE40 (basic helix-loop-helix family member e40)
- MYH9 (myosin heavy chain 9)
- FAM107B (family with sequence similarity 107 member B)
- CA12 (carbonic anhydrase 12)
- RNF24 (ring finger protein 24)
- ANKRD36 (ankyrin repeat domain 36)
- KLF7 (KLF transcription factor 7)
- GYS1 (glycogen synthase 1)
- PRKCSH (PRKCSH beta subunit of glucosidase II)
- RPS2 (ribosomal protein S2)
- AKAP9 (A-kinase anchoring protein 9)
- AKAP13 (A-kinase anchoring protein 13)
- DSCAM (DS cell adhesion molecule)
- FOXO3 (forkhead box O3)
- RAB8B (RAB8B, member RAS oncogene family)
- HIVEP2 (HIVEP zinc finger 2)
- PRKAR1B (protein kinase cAMP-dependent type I regulatory subunit beta)
- PTPRM (protein tyrosine phosphatase receptor type M)
- ANO6 (anoctamin 6)
- SFTPA2 (surfactant protein A2)
- RUNX2 (RUNX family transcription factor 2)
- MACF1 (microtubule actin crosslinking factor 1)
- ADM (adrenomedullin)
- LOXL2 (lysyl oxidase like 2)
- PIP4K2A (phosphatidylinositol-5-phosphate 4-kinase type 2 alpha)
- BNIP3 (BCL2 interacting protein 3)
- TGM2 (transglutaminase 2)
- SIPA1L1 (signal induced proliferation associated 1 like 1)
- ZNRF1 (zinc and ring finger 1)
- ARHGAP5 (Rho GTPase activating protein 5)
- ITGB1 (integrin subunit beta 1)
- SERPINE1 (serpin family E member 1)
- CAMK2D (calcium/calmodulin dependent protein kinase II delta)
- ZEB2 (zinc finger E-box binding homeobox 2)
- MINDY2 (MINDY lysine 48 deubiquitinase 2)
- ARHGEF12 (Rho guanine nucleotide exchange factor 12)
- SLTM (SAFB like transcription modulator)
- GPAT3 (glycerol-3-phosphate acyltransferase 3)
- YEATS2 (YEATS domain containing 2)
- NGLY1 (N-glycanase 1)
- LRRC49 (leucine rich repeat containing 49)
- UBR5 (ubiquitin protein ligase E3 component n-recognin 5)
- BMAL2 (basic helix-loop-helix ARNT like 2)
- TNIP1 (TNFAIP3 interacting protein 1)
- DAB2 (DAB adaptor protein 2)
- PFKFB3 (6-phosphofructo-2-kinase/fructose-2,6-biphosphatase 3)
- SPRED1 (sprouty related EVH1 domain containing 1)
- MAFK (MAF bZIP transcription factor K)
- ZMYND8 (zinc finger MYND-type containing 8)
- RBMS3 (RNA binding motif single stranded interacting protein 3)
- CHD1L (chromodomain helicase DNA binding protein 1 like)
- SERPINB1 (serpin family B member 1)
- IL1R1 (interleukin 1 receptor type 1)
- ADD3 (adducin 3)
- EPAS1 (endothelial PAS domain protein 1)
- P4HA1 (prolyl 4-hydroxylase subunit alpha 1)
- KDM7A (lysine demethylase 7A)
- CENPF (centromere protein F)
- EEA1 (early endosome antigen 1)
- ZNF292 (zinc finger protein 292)
- DGKD (diacylglycerol kinase delta)
- CNOT12 (CCR4-NOT transcription complex subunit 12)
- TP53BP1 (tumor protein p53 binding protein 1)

Decreased expression (100):
HSPA5, FTL, CDH13, TMSB10, VIM, CXCL8, NRG1, PCBP2, HSP90B1, ITPR1, PTGS2, RPS24, CD55, PTMA, RPLP1, MTSS1, AGAP1, NAP1L1, DPYD, GLCCI1, MAML3, RPL35A, RAB1A, MAGI2, LMAN1,
RPLP0, HMGA1, FN1, HMGA2, IER3, ERO1A, PDIA3, GNB1, PDE4D, GAPDH, HSP90AA1, LRMDA, SDK1, ARID4B, CAMK1D, PTK2, CDH2, PTPN12, LRRFIP2, PSD3, STRN3, DDIT3, VDAC1, MECOM, CANX,
IFI44L, ANKRD17, CALM1, TXNRD1, ZSWIM6, MARCKS, MSRB3, POTEF, TMEM165, HSPD1, NFE2L2, AADAC, BCAT1, LRP1B, ZFAND3, CLIC4, IGFBP3, RPS11, PARD3, EGR1, RPL4, DLG1, HNRNPA2B1, THSD4, CACNA2D3,
MKLN1, HNRNPC, RPS25, EFCAB13, PGK1, PSMD14, SOS1, NAV3, EXT1, UBE2D3, INTS6, FBXO11, SCD, WLS, TJP1, ABTB2, SP100, CCT4, GNGT1, TPT1, EDIL3, ANXA10, AHNAK, PTP4A2, S100A6
